Organism: Rattus norvegicus
Source: Enrichr library DrugMatrix
Set type: genes differentially expressed in rat or human cells and tissues after a compound
Resource: https://ntp.niehs.nih.gov/drugmatrix/

Up-regulated or higher (305):
C1qc, Slc38a4, Gc, Larp4b, Tmem14c, Rheb, Ubl4a, Creg1, Rack1, Timm23, Cdc42, Fmo5, Sert1, Proc, Psma6, Tmed9, Rab5if, Ppp2r1b, Gchfr, Psma5, Lrpprc, Eci3, Lamtor2, Cd3d, Ndufb5,
Mrpl11, Igfbp2, Alas1, Pold4, Vegfa, Ugdh, G0s2, Fabp7, Rnase4, Xylb, Agt, Ebpl, Dynll1, Bri3, Ndufb7, Hnrnpk, Uqcrh, Rpl23, Pxmp2, Timm10, Rad23b, Pdlim1, Snrpel1, Adi1, Stat3,
Shfl, Mbl1, Rpsa, Cd63, Cyp3a23-3a1, Apoa2, Stt3b, Slc3a2, Nqo1, Mrfap1, Ncln, Vdac3, Akr1d1, Acaa2, Psme2, Ddx27, Atp5po, Ptgr1, Snw1, Pgam1, Sds, Msrb1, Gjb1, Cops9, Cr1l,
Sccpdh, Timm17a, Psmd6, Trappc6a, Slc22a1, Nme3, Pcbp1, Akr7a3, Clu, Zfand6, Itpa, Cpt1a, Mrps35, Gys2, Csde1, Atp6ap2, Rps8, Pole4, Mrps7, Bzw1, Tubb4b, Ndufa3, Cavin3, Akr1a1, Grpel1,
Tmem256, Nudt4, Nr0b2, Tars1, Abhd14b, Atp6v1f, Pfkfb1, Selenbp1, Rpl39, Rarres2, Icam1, Wbp1l, Osbpl9, Psmd2, Mrpl43, Mif, Adtrp, Wbp2, Urah, Cert1, Mrpl41, Chac1, Sod1, Smim14, RGD1564906,
Cyp3a18, Pum3, Tsku, Mrps12, Ddx6, Hsd17b2, Rps20, Orm1, Gars1, Txn1, Ftcd, Fbxo9, Tgoln2, Cidea, Rbbp7, Rps11, Lypla2, Ppp1r3c, Pon2, Retreg1, Rpl18, Rps6, Nme1, Acox2, Serpina7,
Dync1i2, Gadd45a, Manf, Psmc1, Ak3, Lman1, Prdx1, Glyatl2, C1qbp, Psma2, Ywhah, Herpud1, Agl, Pck1, Rdh16, Stard7, Farsb, Ces1e, Lgals8, Gstt3, Atp5mc3, Tm4sf4, Guk1, Golga7, Ndufa5,
Jade1, Bkgd, Rab11a, Pfdn1, Nudt7, Plpp2, Cisd1, Atp5pb, Decr1, Psma4, Cyp2c6, RGD1561181, Rnf5, Psmb10, Gstm1, Gsta3, Gda, Araf, Psmb7, Esd, Psat1, Marchf6, Cox5a, Spcs3, Tram1, Tpsb2,
Ufsp2, Mal2, Slc37a4, Rbis, Ncl-ps1, Tcp1, Papolb, Trappc13, Dpys, Insig2, F5, Arf4, Higd2a, Crym, Mrps18b, C13h1orf115, Cstb, Ndufb10, Itih3, Gamt, Hspe1, Eif4ebp1, Cycs, Bcas2, P4hb,
Ethe1, Hmgn1, Clpx, Mrps9, Asgr1, Nsa2, Lamp2, Cyb5a, Bola1, Dcxr, Cd14, Scp2, Eef2, Ccs, Pxmp4, Eif2s2, Id2, Nipsnap1, Rps3a, Utp3, Bcap31, Apoa1, Churc1, Hacl1, Nit1,
Mrpl17, Rnf181, Aif1, Cyp3a9, Mrpl53, Usp5, Adamtsl4, Rps10, Pigr, Atp5mc1, Stbd1, Aldh6a1, Cnpy3, Mrpl18, Nupr1, Psmc5, Apcs, Rnf7, Psma1, Arg1, Pnp, Plau, Inmt, Dram2, Npm1,
Btf3, Hspa8, Hprt1, Mrps25, Psmd4, Atp1b1, C9, C1h19orf12, Mpst, Gsta2, Tmem205, Pabir1, Enpp2, Sar1b, Sec11a, Reep6, Nme2, Tmt1a, Ephx1, Tat, Fh, Pyroxd2, Cxxc5, Emc3, Ca3,
Mrpl42, Rps19, Timm8a1, Fkbp11

Down-regulated or lower (295):
Mtarc2, Zfp260, Pmvk, Hao2, Dlc1, Ubqln1, Khk, Osgin1, Dapk1, Ube2l6, Pkdcc, Fth1, Rai14, Ghdc, Tln2, Serpina3n, Ddc, Pah, Arf5, Dio1, Me1, Glod5, Pgk1, Fgf9, Adra2b,
Vps51, Slc25a30, LOC302085, Cyp2a2, Gbe1, Hmga2, Serpini2, Pdia3, Serpind1, Pmpca, Idi1, Enpp3, Mvd, Dnase1l3, Lypla1, Gdi2, Pklr, Rrp7a, Cpn1, Cpb2, Slc19a2, Zfp638, Msmo1, Rab29, Ugt2b15,
Hsd17b12, Smad5, Tspan12, Serpina3c, Uqcc2, Nsdhl, Pgrmc1, Cyp8b1, Slc7a9, RGD1565157, Clk4, Acad8, Oaf, Serpina11, Pecr, Depp1, Fetub, Pbld1, Prph, C1s, Crot, Selenof, Fads1, Sdc2, Tmem97,
Plg, Capn15, Prodh2, Rpl6, Canx, Atp5f1a, Adora3, Mvk, Map2k5, Rpl10, Nlgn2, Nfe2l2, Acsl3, Pdia4, Cdc50a, Hspa5, Fam120a, Hp, RGD1565889, Acly, Pitpnb, Anapc11, Banf1, Hadh, Srsf5,
Ldhal1, Cd302, Dhrs1, Apoc1, Apoa5, Sult2a1, Uqcrc2, Ccl6, Rcl1, Hsd3b7, Lss, Tmed10, Inpp5d, Rpl10a, Mat2b, Avpr1a, Hmgcs1, Dgat2, Erlin1, Vtn, Perp, Cmbl, Adam10, Lipc, Fdft1,
Selenop, Mgat4b, Apoe, Plpp3, Nr1h3, Hspb3, Cops4, Acadvl, Abcb6, Akr1c14, Uox, Alb, Dnajc15, Sc5d, Dusp2, CES5, Sult1e1, Arap1, Spp2, Tpt1, Inhbe, Adh1c, Mpc1, Gk, Dpyd,
Slpi, Upb1, Babam2, LOC120101643, Cyp7a1, Serpina10, Serf2, Tprg1l, Acadm, Col18a1, Hebp1, Dus1l, Acyp1, Gcgr, Acss2, Swi5, Aldh3a2, Maob, Myd88, Nedd4, Htra1, Psmb4, Sdf2l1, C18h18orf32, Echdc2,
RT1-Da, Mtor, Rbm8a, Csad, Myh9, Slco2b1, Abi1, Slc22a18, Sigmar1, Kcna2, Pfdn5, C3, Ltap1, Serp1, Isca2, Lrp1, Furin, Ndufs7, Mgst1, Acta2, Mrpl28, Comt, Asic3, Sparc, Ephx2,
Gldc, Sult1a1, Ammecr1l, Ldha, Dlg1, Abcc6, Ndufb8, Ahcy, Tacr1, Faap24, Crmp1, F10, Pgap6, Pts, Rps17, Sdhb, Ccdc126, Usp3, Rpl32, Katnbl1, Fahd2a, Mrpl15, Scn4a, H1f0, Prdx4,
Nr1h4, Vkorc1, Fgb, Bckdhb, HSD3B, Cyp2c11, RT1-DMb, Cebpa, Gck, Tst, Glul, Baat, Tbca, Rdh11, Dnpep, Hmgcr, Cideb, Cd74, Abcb11, Stac3, Shmt2, Fbxw5, Slc27a2, Cxcl12, Chka,
Cyp4f6, Acsl1, Mcee, Fasn, Mrps5, Ctdsp1, As3mt, C4bpa, Serping1, Arhgef19, Srd5a1, Acadl, Ssr3, Mdh2, Nt5e, Ebp, Cyp2c22, Tmed7, Sypl1, Eif4g2, Nrep, Laptm4b, Fabp1, Sars1, Fads2,
Scarb1, Hhex, Cox7b, Ppa1, Pemt, Rnf130, Slc38a2, Serpina3m, Cyp2f4, Mgat2, Adipor2, Hsd17b10, Acads, Rida, Slc38a3, Peli1, Azgp1, Zfp36l1, Gnmt, Pon1

Gene set: Tamoxifen-64 mg/kg in Corn Oil-Rat-Liver-1d
